# rofecoxib-256

Organism: Homo sapiens
Source: Harmonizome dataset CMAP Signatures of Differentially Expressed Genes for Small Molecules
Set type: small molecule perturbation
Association: gene-small molecule associations by differential expression of gene following small molecule perturbation
Measurement: gene expression by microarray

Increased expression (97):
ALOX12, APOL6, APPBP2, ARID1A, ARNT, ATP5MC2, AXIN1, BHMT, BICD1, BMAL1, BRIX1, CA6, CADM3, CAPN9, CASP9, CCNT2, CEP41, CLIC5, COX5B, CYP2D6, DAPK2, DDX52, DIO2, DLK1, DNAH3,
DNAJC4, DRC9, DUS2, EPCIP, ESR2, F5, FAM184A, FCAR, FDX1, G0S2, GAB1, GABRB2, GFRA3, GMPR, GOSR2, GPRC5B, HOXD1, IFT25, IFT56, IGFBP3, IKBKB, IL11, KIR2DL5A, KNG1, KRT5,
LAIR2, MAN1C1, MAOA, MAPK8IP3, MASP2, MCOLN3, MMP19, MST1, MTERF4, MTMR2, NCKIPSD, NDN, NDRG2, NGLY1, NPHP4, NR4A1, NUP42, OR1G1, PLK4, PPP2R2B, RASSF1, RHO, RIPK2, RNF141, RRAS,
RUFY3, SAMD4A, SFTPC, SLC38A7, SON, SP100, STARD8, STS, TBX5, TCP11, TFDP2, TINAGL1, TLN2, TMCC2, TMEM176A, TMPRSS5, TNS2, UGT2B15, VIPR2, WNT2B, ZNF358, ZNF518A

Decreased expression (97):
- A4GALT (alpha 1,4-galactosyltransferase (P1PK blood group))
- AICDA (activation induced cytidine deaminase)
- ALDH2 (aldehyde dehydrogenase 2 family member)
- AMPH (amphiphysin)
- ARPIN (actin related protein 2/3 complex inhibitor)
- BARX2 (BARX homeobox 2)
- BTBD2 (BTB domain containing 2)
- C4BPA (complement component 4 binding protein alpha)
- CA5BP1 (carbonic anhydrase 5B pseudogene 1)
- CAMK1D (calcium/calmodulin dependent protein kinase ID)
- CARS2 (cysteinyl-tRNA synthetase 2, mitochondrial)
- CCDC85C (coiled-coil domain containing 85C)
- CCNK (cyclin K)
- CD38 (CD38 molecule)
- CDK5RAP2 (CDK5 regulatory subunit associated protein 2)
- CDKL3 (cyclin dependent kinase like 3)
- CELA3B (chymotrypsin like elastase 3B)
- CHGA (chromogranin A)
- CLC (Charcot-Leyden crystal galectin)
- CLPS (colipase)
- CNPY3 (canopy FGF signaling regulator 3)
- CORT (cortistatin)
- COXFA4L2 (cytochrome c oxidase hypoxia associated subunit FA4L2)
- CPA3 (carboxypeptidase A3)
- CTF1 (cardiotrophin 1)
- CUEDC1 (CUE domain containing 1)
- CXXC4 (CXXC finger protein 4)
- DDX31 (DEAD-box helicase 31)
- DGKZ (diacylglycerol kinase zeta)
- DKFZP434C153
- DRP2 (dystrophin related protein 2)
- DYSF (dysferlin)
- ECE2 (endothelin converting enzyme 2)
- ENO2 (enolase 2)
- FKBP10 (FKBP prolyl isomerase 10)
- FMO6P (flavin containing dimethylaniline monoxygenase 6, pseudogene)
- FN3K (fructosamine 3 kinase)
- FOXRED2 (FAD dependent oxidoreductase domain containing 2)
- FRMD1 (FERM domain containing 1)
- GIT1 (GIT ArfGAP 1)
- GPR27 (G protein-coupled receptor 27)
- GRIP2 (glutamate receptor interacting protein 2)
- GTF2A1 (general transcription factor IIA subunit 1)
- GTF3C5 (general transcription factor IIIC subunit 5)
- GYPC (glycophorin C (Gerbich blood group))
- HBD (hemoglobin subunit delta)
- HOXB1 (homeobox B1)
- HOXB2 (homeobox B2)
- HP1BP3 (heterochromatin protein 1 binding protein 3)
- IFFO1 (intermediate filament family orphan 1)
- IFNAR1 (interferon alpha and beta receptor subunit 1)
- INE1 (inactivation escape 1)
- IRF8 (interferon regulatory factor 8)
- ITPKB (inositol-trisphosphate 3-kinase B)
- KCNC4 (potassium voltage-gated channel subfamily C member 4)
- KRT75 (keratin 75)
- LAMA3 (laminin subunit alpha 3)
- LIN28A (lin-28 RNA binding posttranscriptional regulator A)
- LY6G6D (lymphocyte antigen 6 family member G6D)
- MAPK3 (mitogen-activated protein kinase 3)
- MAPK8 (mitogen-activated protein kinase 8)
- MCHR1 (melanin concentrating hormone receptor 1)
- MRPL41 (mitochondrial ribosomal protein L41)
- NUDT2 (nudix hydrolase 2)
- NXF2 (nuclear RNA export factor 2)
- OR7E47P (olfactory receptor family 7 subfamily E member 47 pseudogene)
- PARP8 (poly(ADP-ribose) polymerase family member 8)
- PCDHB6 (protocadherin beta 6)
- PCOTH (prostate and testis expressed opposite C1QTNF9B and MIPEP)
- PDE6A (phosphodiesterase 6A)
- PGK2 (phosphoglycerate kinase 2)
- PHOX2A (paired like homeobox 2A)
- PI15 (peptidase inhibitor 15)
- POGLUT1 (protein O-glucosyltransferase 1)
- PRDM14 (PR/SET domain 14)
- PRMT7 (protein arginine methyltransferase 7)
- PUS7L (pseudouridine synthase 7 like)
- PYCR3 (pyrroline-5-carboxylate reductase 3)
- PYGM (glycogen phosphorylase, muscle associated)
- RAB3D (RAB3D, member RAS oncogene family)
- RAB4B (RAB4B, member RAS oncogene family)
- RGR (retinal G protein coupled receptor)
- RIN2 (Ras and Rab interactor 2)
- SLC4A2 (solute carrier family 4 member 2)
- SLC8B1 (solute carrier family 8 member B1)
- SMPDL3B (sphingomyelin phosphodiesterase acid like 3B)
- SOCS7 (suppressor of cytokine signaling 7)
- SPAG4 (sperm associated antigen 4)
- SQOR (sulfide quinone oxidoreductase)
- SSTR4 (somatostatin receptor 4)
- ST7L (suppression of tumorigenicity 7 like)
- TH (tyrosine hydroxylase)
- TIMM50 (translocase of inner mitochondrial membrane 50)
- TMEM132A (transmembrane protein 132A)
- TRPV5 (transient receptor potential cation channel subfamily V member 5)
- UNC93B1 (unc-93B1 regulator of TLR signaling)
- VEGFB (vascular endothelial growth factor B)
